# MLLT1

Organism: Homo sapiens
Source: Harmonizome dataset CM4AI KOLF21J CRISPRi Gene Perturbation Atlas
Set type: gene perturbation
Association: gene-gene perturbation associations by differential expression of gene A following perturbation of gene B
Measurement: gene expression by RNA-seq

myeloid/lymphoid or mixed-lineage leukemia (trithorax homolog, Drosophila); translocated to, 1.  (NCBI Entrez Gene Database, 4298)

Increased expression (236):
MYBPHL, OSGIN1, MUC5B, FOXR1, APOA2, OLIG1, ASB17, SLC30A4, UBE2U, C3orf22, C1orf141, HES3, TMEM244, HTR6, OR52H1, KLRK1, CELF3, PRICKLE4, NANOS3, FGL1, GLUD2, PRSS41, EPPIN, MS4A15, SPP2,
PSCA, ARSH, TECTB, FGF5, BTBD16, OR4E2, RASGRF1, FXYD3, AMPD1, CACNG3, ASCL5, NR4A3, SLC10A6, CLEC5A, NUDT18, OR51T1, NAA11, CLEC14A, TNFSF4, ABCA6, SERTM1, PNLDC1, KIAA1755, GALNT5, SPMIP10,
ZAR1, MCHR2, ADGRG3, OR6F1, APOBEC3A, PROX2, IQCF1, IFIT1B, WDR64, MYPN, GBP6, ANGPTL8, TBC1D3I, LRRC8C-DT, IRF2-DT, FAM246C, LOC124903372, MAJIN, GSTT4, RTL9, CCDC198, GGTA1, ZNF441, TAS1R1, ATP2B3,
NKX2-6, TBX20, TBX21, RAET1E, HBA2, FER1L6, FOXL1, GJA3, OR5P3, INHBB, PRB4, RHOXF2, CCR7, AWAT1, TLR1, DNASE2B, CBLN2, OR51B5, OLAH, HPR, AGT, TNFRSF18, SRMS, C6orf163, CIDEA,
FCN1, FIBIN, PRSS54, MUC17, TIPE2, HOPX, DMTN, ZCCHC12, TRIM29, P2RX2, FBXO40, C20orf144, KLK2, SLC40A1, OR9Q1, IL36R, OTC, CST1, RGSL1, OXGR1, GRIN1, AKR1B10, CYP2A6, GAL3ST2, GOLGA6A,
FBXO39, HAVCR1, CDH10, S100Z, PAGE4, ACKR1, KCNK9, CXorf49C, TMPRSS15, ADAM29, ANXA8, HEPACAM, C1orf185, IFITM10, MARCO, MMP12, CFB, SHISA3, ART1, GCSAML, ITGAX, CASQ2, IL26, KCNA2, ITGA8,
CROCC2, DMRT1, MAEL, LHX5, PLGLB1, LYPD5, CYTH4, CLEC1A, GSC2, RBBP8NL, RNF224, LRRC74A, LY6G5C, IL17B, SERPINE1, SLITRK3, ABCA12, SPRYD7, GRIN2B, RNASEH2B, LSR, PTPRQ, ZNF534, MYBPC1, NAGPA,
ITGB1, DCAF15, CALCOCO1, AP2M1, FAM120A, PCNT, BBS9, NR5A2, PAN2, HSDL2, TRPV1, TMEM213, SLC24A5, LEFTY1, FOXA3, CCNH, TSHZ3, CSRP1, SMCO2, TAP2, PHEX, H2BC5, ZFP90, MUTYH, PARK7,
CCDC9, PCDHB13, MORN5, ALLC, STAB1, MBD5, GABRA5, STC2, GCSAM, REP15, THSD4, ARHGEF19, RNF187, BEND6, PSMD4, BTLA, PABIR3, PEDS1, CCK, POLR1D, NRIP3, TRIM32, PPIG, MYCBP, ROMO1,
DIAPH2, DIS3, CCDC167, ATRNL1, SPG21, CORIN, FSD1, ATF5, AGPAT3, PSMG3, PSMB8

Decreased expression (133):
- PLCXD3 (phosphatidylinositol specific phospholipase C X domain containing 3)
- STX19 (syntaxin 19)
- SLC22A6 (solute carrier family 22 member 6)
- PATL2 (PAT1 homolog 2)
- PPBP (pro-platelet basic protein)
- KMO (kynurenine 3-monooxygenase)
- ACSM1 (acyl-CoA synthetase medium chain family member 1)
- SLC16A11 (solute carrier family 16 member 11)
- FCN3 (ficolin 3)
- SLC26A4 (solute carrier family 26 member 4)
- SMIM22 (small integral membrane protein 22)
- HNF4A (hepatocyte nuclear factor 4 alpha)
- P2RY2 (purinergic receptor P2Y2)
- BCAS1 (brain enriched myelin associated protein 1)
- PIK3R6 (phosphoinositide-3-kinase regulatory subunit 6)
- RTN4RL1 (reticulon 4 receptor like 1)
- KCNE2 (potassium voltage-gated channel subfamily E regulatory subunit 2)
- DLL4 (delta like canonical Notch ligand 4)
- DIO1 (iodothyronine deiodinase 1)
- PRSS22 (serine protease 22)
- EBI3 (Epstein-Barr virus induced 3)
- SHCBP1L (SHC binding and spindle associated 1 like)
- NFE2 (nuclear factor, erythroid 2)
- SPAM1 (sperm adhesion molecule 1)
- A1CF (APOBEC1 complementation factor)
- UBA7 (ubiquitin like modifier activating enzyme 7)
- ARHGAP20 (Rho GTPase activating protein 20)
- GOLGA8H (golgin A8 family member H)
- FCER1G (Fc epsilon receptor Ig)
- OTP (orthopedia homeobox)
- LILRB3 (leukocyte immunoglobulin like receptor B3)
- GDPD3 (glycerophosphodiester phosphodiesterase domain containing 3)
- IL40 (interleukin 40)
- PCDHGA7 (protocadherin gamma subfamily A, 7)
- CSDC2 (cold shock domain containing C2)
- TM6SF2 (transmembrane 6 superfamily member 2)
- C18orf63 (chromosome 18 open reading frame 63)
- C17orf113 (chromosome 17 open reading frame 113)
- CCR6 (C-C motif chemokine receptor 6)
- GPR183 (G protein-coupled receptor 183)
- OSCP1 (organic solute carrier partner 1)
- JPT2 (Jupiter microtubule associated homolog 2)
- SLC5A4 (solute carrier family 5 member 4)
- TRIM71 (tripartite motif containing 71)
- CAMK2D (calcium/calmodulin dependent protein kinase II delta)
- TRMT61A (tRNA methyltransferase 61A)
- CRYL1 (crystallin lambda 1)
- TOMM6 (translocase of outer mitochondrial membrane 6)
- FGF14 (fibroblast growth factor 14)
- ZNF69 (zinc finger protein 69)
- PRXL2C (peroxiredoxin like 2C)
- IFIH1 (interferon induced with helicase C domain 1)
- PRSS51 (serine protease 51)
- KCNRG (potassium channel regulator)
- CCN3 (cellular communication network factor 3)
- EPHA2 (EPH receptor A2)
- CAPN1 (calpain 1)
- YARS2 (tyrosyl-tRNA synthetase 2)
- TMEM121B (transmembrane protein 121B)
- BORCS6 (BLOC-1 related complex subunit 6)
- DHX58 (DExH-box helicase 58)
- EMG1 (EMG1 N1-specific pseudouridine methyltransferase)
- COL23A1 (collagen type XXIII alpha 1 chain)
- MAP4K4 (mitogen-activated protein kinase kinase kinase kinase 4)
- MARCKS (myristoylated alanine rich protein kinase C substrate)
- SPIN3 (spindlin family member 3)
- GALM (galactose mutarotase)
- MCM6 (minichromosome maintenance complex component 6)
- PLCB2 (phospholipase C beta 2)
- CLDN11 (claudin 11)
- CGNL1 (cingulin like 1)
- AS3MT (arsenite methyltransferase)
- TSPAN14 (tetraspanin 14)
- ZNF609 (zinc finger protein 609)
- XIRP2 (xin actin binding repeat containing 2)
- KPNA2 (karyopherin subunit alpha 2)
- PTPRB (protein tyrosine phosphatase receptor type B)
- GOLGA6L10 (golgin A6 family like 10)
- IFI35 (interferon induced protein 35)
- SBNO2 (strawberry notch homolog 2)
- NUCB1 (nucleobindin 1)
- OAF (out at first homolog)
- SCRG1 (stimulator of chondrogenesis 1)
- CCDC150 (coiled-coil domain containing 150)
- MAN1C1 (mannosidase alpha class 1C member 1)
- HSD17B1 (hydroxysteroid 17-beta dehydrogenase 1)
- MGARP (mitochondria localized glutamic acid rich protein)
- CACNG2 (calcium voltage-gated channel auxiliary subunit gamma 2)
- IRF7 (interferon regulatory factor 7)
- SNED1 (sushi, nidogen and EGF like domains 1)
- POLR2J3 (RNA polymerase II subunit J3)
- DYNLT5 (dynein light chain Tctex-type family member 5)
- TSFM (Ts translation elongation factor, mitochondrial)
- TEAD3 (TEA domain transcription factor 3)
- PTPRN2 (protein tyrosine phosphatase receptor type N2)
- ARG1 (arginase 1)
- ADRA1A (adrenoceptor alpha 1A)
- INHBA (inhibin subunit beta A)
- FGF23 (fibroblast growth factor 23)
- RPS2 (ribosomal protein S2)
- CYB561A3 (cytochrome b561 family member A3)
- ZMYND19 (zinc finger MYND-type containing 19)
- DAPK1 (death associated protein kinase 1)
- CEBPZOS (CEBPZ opposite strand)
- HAGH (hydroxyacylglutathione hydrolase)
- MAP2K2 (mitogen-activated protein kinase kinase 2)
- PRMT5 (protein arginine methyltransferase 5)
- PCBD1 (pterin-4 alpha-carbinolamine dehydratase 1)
- TWF2 (twinfilin actin binding protein 2)
- CNPY4 (canopy FGF signaling regulator 4)
- ABHD10 (abhydrolase domain containing 10, depalmitoylase)
- CHMP4C (charged multivesicular body protein 4C)
- ZRSR2 (zinc finger CCCH-type, RNA binding motif and serine/arginine rich 2)
- CIAO2A (cytosolic iron-sulfur assembly component 2A)
- CHAC2 (ChaC glutathione specific gamma-glutamylcyclotransferase 2)
- MAP7D1 (MAP7 domain containing 1)
- PRKCB (protein kinase C beta)
- CDKN2AIP (CDKN2A interacting protein)
- UBAC1 (UBA domain containing 1)
- MYBL2 (MYB proto-oncogene like 2)
- KLF15 (KLF transcription factor 15)
- ABCF2 (ATP binding cassette subfamily F member 2)
- MEGF10 (multiple EGF like domains 10)
- CNTRL (centriolin)
- GPR108 (G protein-coupled receptor 108)
- TRAPPC6B (trafficking protein particle complex subunit 6B)
- GPX3 (glutathione peroxidase 3)
- JMJD6 (jumonji domain containing 6, arginine demethylase and lysine hydroxylase)
- SLC66A1 (solute carrier family 66 member 1)
- PYGM (glycogen phosphorylase, muscle associated)
- CACNA1A (calcium voltage-gated channel subunit alpha1 A)
- ARIH1 (ariadne RBR E3 ubiquitin protein ligase 1)
- SNTB2 (syntrophin beta 2)
